# 642 4014 9503

Organism: Homo sapiens
Source: Enrichr library LINCS L1000 Chem Pert Consensus Sigs
Set type: genes differentially expressed after treatment with a drug or compound
Resource: https://maayanlab.cloud/sigcom-lincs/#/Download

Up-regulated or higher (248):
ADH1B, AK4, AKR1B10, AKR1C3, AKT3, AMDHD2, AMIGO2, APOD, ARG1, ASCL1, ATRN, AXL, BCHE, BEX1, BIN1, C1QL1, C1R, C1S, C3, C7, CADPS2, CAP2, CAPN2, CAPN3, CASP10,
CAST, CAV1, CCL21, CCL5, CCR2, CCR5, CD1D, CD38, CD70, CDC20, CDC42EP3, CDH2, CENPU, CFH, CHGB, CIAO3, CKAP4, CLASP1, CLIP3, CNBP, CNN1, CNN3, COQ8A, COX6A2, CP,
CREB3L2, CRISP3, CRNKL1, CSGALNACT1, CTDNEP1, CTSC, CXCL10, CXCL11, CXCL13, CXCL9, CYP1B1, CYP27B1, DAPK1, DCBLD2, DDX3Y, DEPTOR, DES, DHTKD1, DIRAS3, DKK1, DLK1, DNAJA3, DPYD, DPYSL3, DRAM1,
DUSP5, E2F2, EIF1AY, EIF5B, ERAP2, EREG, ESF1, F3, FABP7, FAM3C, FBXW7, FGA, FGB, FGG, FXYD6, FZD6, GADD45G, GALNT2, GATA6, GBE1, GBP1, GC, GEM, GIMAP5, GLRB,
GNAI1, GNAS, GPR171, GPX3, GRB14, GRIA2, GSTO1, GULP1, GYG1, GZMB, HERPUD1, IDO1, IFI44L, IGFBP5, IL6ST, INA, INSM1, ITGA3, ITGAE, JAG1, JMJD6, KANK1, KDM5D, KRT7, KYNU,
LAP3, LAPTM4B, LIF, LMO3, LMO4, LRRC17, LRRFIP1, MAMLD1, MCM6, MEF2A, MGP, MIA, MKKS, MMADHC, MSL1, MT1E, MT1F, MT1G, MT1H, MT1HL1, MT1X, MYH10, MYH11, MYL2, NCAM1,
NFIC, NOVA1, NR0B1, NR1H2, NR2F2, NR3C1, NRGN, NUDT9, ORM1, OVGP1, PAM, PCNA, PCSK1, PDGFC, PDLIM3, PEBP1, PELI2, PFN2, PLA1A, PLAAT1, PLAAT4, PLCB1, PLCL2, PLN, PLOD2,
PLPPR1, PNMA2, POPDC3, PPP1R1A, PPP2R2A, PRNP, PSAT1, PTGDS, PTGIS, PTP4A1, PTPN2, PTX3, QDPR, RBMS1, RBPJ, RCAN1, RERE, REV3L, RGS17, RPS4Y1, RRBP1, S100A7, S100A9, SAR1B, SCN3A,
SEC13, SEC62, SERPINA5, SERPINB2, SETBP1, SFRP1, SFTPA2, SFTPB, SLC23A2, SLC35G2, SLC39A14, SLIT2, SLPI, SNAP25, SNRPB, SNX5, SPART, SPOCK1, SRC, STIMATE, STUB1, SYT1, TAGLN, TCAP, TDO2,
TFPI2, TGM2, TIMM9, TLR4, TM4SF4, TNFSF10, TOR3A, TPM2, TSPAN7, TYMS, UAP1, UCK2, VAMP5, VAPA, VCAN, VEGFC, VGF, VLDLR, VPREB3, WWTR1, ZNF281, ZNF410, ZNF586

Down-regulated or lower (246):
ABCA5, ABCC5, ABHD11, ABLIM1, ADD3, ADIRF, ADO, AHR, ALDH5A1, ANXA3, AREG, ARHGEF40, ASNS, ASS1, ATP5PD, ATP8B1, AVL9, BEX3, BHLHE41, BIK, BMP7, BSPRY, CA2, CAND1, CARD10,
CCDC86, CCDC92, CCT2, CD36, CD52, CD99, CDH5, CDS1, CEACAM5, CEMIP, CGA, CHMP4A, CLCA1, CLCA4, CLDN7, CMTM6, COL6A3, COXFA4, CRABP2, CST1, CTSH, CTSK, CXADR, CXCL8, CYB5R2,
CYCS, CYP4B1, DDX3X, DHDDS, DHRS2, DLD, DLG5, DNM1L, DOCK9, DSG3, DUOX2, EGR2, EIF2S3, FA2H, FABP4, FAM131A, FAM13B, FBXW12, FCGBP, FKBP9, FNBP1L, FXYD3, FZD10, GABRE, GALNT6,
GDF15, GJA1, GOLGA8A, GOLGA8H, GPA33, GPER1, GPX2, GREM1, GSTT1, GTF2H3, HAUS2, HDAC1, HEPH, HMG20B, HMGCS1, HSPH1, IFI27, IFI6, IFITM1, IFITM2, IFRD2, IGFBP2, IKZF1, ISG15, ITPKB,
JADE2, JAK1, JPT1, KCNJ2, KDM3A, KDM6A, KLK10, KRT13, KRT14, KRT19, KRT20, KRT23, KRT5, KRT8, LCN2, LGALS1, LGALS4, LOXL2, LPAR1, LPAR2, LPXN, LRRC15, LRRC37A3, LSM5, LYZ,
MAF, MAOA, MAP7, MARCKSL1, MCF2L, MMD, MME, MMP10, MMP3, MMP9, MPZL2, MRPS16, MUC2, MYO1B, MYO1D, NEBL, NELL2, NFKB2, NID2, NOTCH2NLA, NPIPB3, NRN1, NTRK2, NUP107, NUP85,
OLFML2A, OSBPL3, PCCA, PFDN4, PHLDA1, PIK3IP1, PIP, PIR, PKP2, PLEK, PLPP2, PNPLA4, POSTN, PPARG, PPBP, PPFIBP2, PRKAR2B, PRPF4, PTGER4, PTGES, PUDP, RAB25, RAPGEF5, RASGRP3, RASIP1,
REL, RESF1, RGCC, RGL1, RLN2, RPIA, RUNX3, S100A10, S100A14, SCD, SCGB2A1, SCUBE2, SDCBP, SEMA5A, SEMA6A, SERPINB5, SERPINF1, SERPINI1, SGK1, SIDT1, SLC12A2, SLC1A1, SLC25A6, SLC6A14, SLC6A8,
SMC1A, SNRPD1, SNRPE, SOD2, SORD, SORL1, SPATA20, SPINK4, SPINT2, SPON2, SPRR3, ST6GALNAC2, STAP2, STC2, STEAP1, STK10, STS, STX3, SWAP70, TARP, TCF7, TF, TFAP2C, TFF1, TFF3,
TFRC, TIMP3, TLE2, TMC6, TMEM204, TMEM63A, TMPRSS4, TMT1A, TP63, TRIM29, TSPYL5, TTC39A, TYROBP, UPK3B, VCL, YARS2, ZDHHC4, ZNF12, ZNF160, ZNF652, ZNF721
